# CNGA3

Organism: Homo sapiens
Source: Harmonizome dataset LINCS L1000 CMAP CRISPR Knockout Consensus Signatures
Set type: gene perturbation
Association: gene-gene associations by differential expression of gene A following perturbation of gene B
Measurement: gene expression by L1000 assay

cyclic nucleotide gated channel alpha 3. This gene encodes a member of the cyclic nucleotide-gated cation channel protein family which is required for normal vision and olfactory signal transduction. Mutations in this gene are associated with achromatopsia (rod monochromacy) and color blindness. Two alternatively spliced transcripts encoding different isoforms have been described. [provided by RefSeq, Jul 2008] (NCBI Entrez Gene Database, 1261)

Increased expression (250):
APOD SCGB2A2 SCGB1D2 MX1 GPNMB XIC IFI6 DEGS1 NFATC3 PLEKHM1 G0S2 KRT14 MMP9 CYP4B1 JAG1 NVL CTSD LSM5 KLHL21 IFI27 IL1R1 CYP1B1 HTRA1 AMIGO2 IPO13
BRD4 HLA-DQA1 TFPI2 AZGP1 SEMA3C NIBAN1 PLXNB2 TUFT1 ADIRF RGL1 DEFA4 PTK2B KCTD12 PRG2 TNFRSF21 PLXNA1 MCOLN1 CLC CSF2RB SPOCK1 OSBPL10 BBX IER5 HOMER3 THBS2
VNN1 WASL PLAAT3 CARD10 ZFP36L1 ACSL1 ARHGAP29 ENAH ALOX5 MAOA MAF GPR137B NFAT5 NFKBIE SHB JMJD6 SIRPA PTHLH SPON2 SLC6A8 FCGR2B MAFB SLC38A1 NFIB ZBTB16
SLCO3A1 MGLL PKD2 GADD45A RRAGC CCL20 MICALL2 TNFRSF10B ANKRD11 HSPA1A EFNB2 SDC3 TUBA4A SPRED2 ITGA8 ZNF423 INAVA KDM5A GAREM1 RND3 ITGA3 ARNT2 DENND1B TES PELI1
ISG15 ANPEP TNFRSF25 CTSA DLG5 BICC1 TRIB3 IL7R KIAA0930 CDCP1 KLF11 AGRN GNA11 BIRC3 ZCCHC2 DOCK4 MEIS2 PIP SPINK1 SMURF2 ZNF395 PLA1A GBA1LP IL1B POU2AF1
IFI44L NOTCH1 ALCAM PFKFB3 RUNX3 SCUBE2 CTDSPL SLC3A1 CXCL13 KRT23 STAB1 SYNE1 IGF1R SUPV3L1 CHRDL1 HIP1R ITGAV PACSIN2 FLRT3 KAT2B MT1X CAMSAP2 KLHL24 NBEA ADAM9
CLIP2 EPX NAV2 CD40 SLC43A3 IGF2R THBS1 CAMP VEGFA BRD2 IRF7 PEG10 TMCC1 PLEKHA5 KDM6B PDPK1 CDKN1A CDK13 SMG7 MGRN1 FSCN1 ASPN SNX11 LIMCH1 CLGN
NCF2 TRIB1 ARHGEF40 WDR13 RHBDF1 CYBB ELF4 H2BC5 ORC1 RRAGD ABCC5 SMAD3 STK26 SLC27A3 PDGFC SLC34A2 FHOD3 DNMT3A EXT1 ZSWIM8 ROBO1 E2F3 SLC31A2 WWP2 RBPMS
GATAD2A ARHGEF7 GSDME PKD1P1 ADGRF5 INSR SDC4 KLF10 DPYSL2 CRP VTCN1 UPP1 MNT PID1 CHD4 BTG1 CAV1 DDAH1 IGF2BP3 CSRP2 EPHA3 TACSTD2 IFNAR1 TWIST1 NXN
ADGRL2 HAUS3 CRISP3 SLC7A8 PDZD8 FTH1 PGRMC2 CTSW CXCL1 MX2 MIR22HG GOLGA8A SLC20A1 CILP STS HABP2 GSK3B DUSP4 RFTN1 CCN3 NR2F6 EHD1 IFI44 HSPH1 IDO1

Decreased expression (250):
S100A7 TFF1 MAP7 ADI1 RHOA RPS4Y1 LGALS13 AGT PI3 ASCL1 POLG2 GRIA2 S100A10 PCLAF PTTG1 MAL GSTA4 TM4SF1 PGD ATP5F1C RPS5 SELENOT RBBP4 SRSF1 COMMD10
FABP7 GAPDH ARID4A CAPNS1 CRIP1 CCNA2 DCK POLE2 HSBP1 PEX2 ME2 TFDP1 REEP5 TMEM14A TMEM230 SLC9D1 CAVIN2 USP7 EPHB2 PCSK1 PSMB3 SERPINB4 TSPAN6 SERPINB3 MYOF
UQCRC2 RALB TUBB2A CD99 PITX1 BEX1 CLDND1 DLK1 AKR1B10 SORD CAPRIN1 TDP1 CHEK2 RMND1 EAPP CLCA1 ID1 SCD HACD3 CNOT8 PSMD10 FAM216A NHERF1 MAP2K6 MYL6B
ECI2 SPON1 GEMIN2 SCAMP1 NMD3 DLGAP5 NNT GDI2 SNRPB EIF4A3 CA2 HMGB2 PSAT1 AQP4 RNASEH2A SIAH2 DMAC2L IFITM3 CDKN3 NUSAP1 EXOC5 ELAVL1 SATB2 NUP37 NPM1
TRH SPINK5 SPINK4 TPM4 AP1S2 PTBP3 CHPT1 TMOD1 PCP4 ALDH3A1 TYMS ASH2L SET RCN2 UBE2S GGH DAZAP2 CEP55 LY6D CDC20 NCK1 ID2 ADAM28 TPX2 PRELID3B
POT1 MRPL42 AKR7A2 HIPK3 ARPC5 PSMB1 YIPF5 SCD5 NARS2 CEACAM5 HACD1 ACTB MGST2 RHOBTB3 VBP1 TAF9B ZMYND11 CRNN NUDT21 SIRT3 SKIC8 TMPRSS11E EIF2S2 BIRC5 PPP2R5C
GLUL SERPINB1 CSTB SPRR2B MAT2B TMOD3 C11orf58 ACYP2 STMN1 B2M ELP5 CLIC3 RAB4A RAB25 SPRR1A MSX1 TFF3 CDC123 MARCHF7 GNAS HLTF SLC7A11 PSIP1 PBK TMEM38B
LASP1 ANXA6 LTA4H AMDHD2 MRPL39 PMP2 TRAM1 IMPA2 GALNT12 H3-3B SRSF7 KRT6A MLF1 RNF14 COG2 SPRR3 CCT4 PUM2 TNNC1 GLRX5 KLK6 RPRD1A CPVL PSMA3 PSRC1
EIF3I ANP32E CHMP2B DARS1 RUVBL1 TM2D1 SRP72 SSR1 PRMT1 SHTN1 SLURP1 GTF2A2 ACAT2 NCOA4 SYNGR3 TMEM187 CASP8 RAB1A AHI1 GPM6A DIRAS3 TGIF1 IDH3A SLC27A2 ARL1
TGFBR2 PLP1 EIF4EBP1 MAPK13 GSTO1 HDDC2 ASF1A RPL35 POFUT1 NTS HMGB3 CD164 SNCAIP GPA33 ENO1 LMO2 BDH2 SPCS1 GCH1 PEX3 FOXG1 ALDH1A1 CFLAR SUMO3 PIGC

Link: https://ncbi.nlm.nih.gov/gene/1261
